HMCN2
Homo sapiens, CM4AI KOLF21J CRISPRi Gene Perturbation Atlas, Harmonizome

Up-regulated genes (231):
RGL3 TEX53 GDF5 SCN10A LY96 CCDC136 HSD17B8 RAMP3 FPR1 HRG CD274 BLOC1S3 ACAN IL12RB2 CRYBA1 CYP4A22 ORM1 ITGA8 ESAM OR5B3 EMCN MAP3K19 NT5C1B ADRA2B BST1
MRC1 SLC46A3 SMIM34 UGT1A8 POU3F3 FGF7 MYL7 LHX8 KLK2 ARHGAP36 THTPA RPA4 NKPD1 APOBEC3H SCIN DLX3 HTD2 KCNG4 ZP1 FBXO7 SLC52A1 ASCL5 GRIN3A F2 NHLH1
PALLD TRIM77 PADI6 TMPRSS15 VCAM1 PCDHGB3 ZNF703 GPR62 NASP ZNF33B TYROBP MAB21L1 SPOP OR52P1 OR5P3 B3GNT8 PTGS1 PEAR1 GDF9 ARHGDIB GGN ZAN GARIN6 ADH7 LEP
PARP15 SPMAP1 CST9 ERMN MTO1 TRIM13 LMOD3 BFSP2 MYH13 SPMIP9 ENTPD7 LAMP5 GTPBP10 CPO LTB4R2 CLDN16 KLK12 BMF KRT80 S1PR3 EFCAB3 ACOT12 COLEC10 MTTP TRIM71
WFDC6 STRIT1 MAP3K15 SLC46A2 DTHD1 SLC39A2 ANKRD62 RHEX CD14 DYNLL2 SEZ6L IDH2 CAPN13 GNG8 PCDHGA7 TUBA3D GDF7 SCARA5 PF4V1 MAP3K21 SHISA7 OLAH B3GAT1 TEKTL1 AADACL3
FAM20C IFI6 HCST RABIF NUTM2F BDKRB2 MAPK11 RCBTB2 RNH1 KCNK9 PON1 SLC13A5 LOC124904542 TNFRSF17 TIMM23 ARMS2 SULT1C2 SUN5 PCYT1B SCGN CCDC116 FGL2 NSMCE3 SMIM36 PGA5
CDKN2A CDH15 LAPTM5 PNPLA1 RSAD2 TICAM2 SLC35B4 TEKT5 LMNTD1 IRAG2 CCR6 SV2C HSD3B7 COL19A1 ABCA9 SLC6A3 DDX43 CLEC4D PSORS1C1 FGF21 MMP3 WNK2 GLIS1 NHSL2 RNF39
DDT CYP27B1 CTSF ANO10 TREML1 MMP20 ARHGAP40 COL28A1 PCNA CEP295NL FANCF LTK ARMCX5 TECR ZGLP1 AVP RHCE ARL6 TAS1R3 LRRC41 CELF3 PABPC1L2A TSPAN19 CDH17 KCNF1
RHCG SNX16 S100B NUDT18 MS4A4E TLR7 RIMS4 NR1D1 LCT KIF20B NPIPA2 LYPD5 NUB1 MAP3K7CL HLF SSMEM1 SEC14L3 MB ALDH1A1 CHCT1 PSORS1C2 NPY5R TTLL13 CGA VTCN1
SIAH3 SPAM1 MORN5 PXT1 GRAMD4 PATL1
